# Up-regulated Soluble Proteins In Striatum Of 8 Wk R6/2 Mice PXD004973

Organism: Homo sapiens
Source: Enrichr library HDSigDB Human 2021
Set type: gene signatures collected for Huntington's disease research
Resource: https://www.hdinhd.org/

Genes (1007):
ABHD14B, ABT1, ABTB1, ACADVL, ACSL1, ACVR1B, ACVRL1, ADAM22, ADARB2, ADAT1, ADD3, ADGRE4P, ADPRH, AEN, AFDN, AGPAT3, AGTRAP, AIF1L, AIG1, AKR1B1, ALDH1A3, ALDH3A2, ALKBH4, AMFR, ANAPC1,
ANAPC11, ANK2, ANK3, ANKRD39, ANLN, ANPEP, ANTXR1, AP1M2, ARC, ARCN1, ARHGAP12, ARHGEF7, ARL3, ARL6, ARMCX1, ASB3, ASF1A, ASF1B, ASIC2, ASNS, ATAD3A, ATAD3B, ATAD3C, ATE1, ATG12,
ATG3, ATP1B3, ATP5F1C, ATP5ME, ATP5MJ, ATP6AP1, ATP6AP2, ATPSCKMT, AVEN, B3GALT4, B3GALT5, B4GALT4, B4GALT5, B4GALT6, B9D1, BAAT, BABAM1, BACH1, BANF1, BAP1, BBOX1, BCAT1, BCDIN3D, BCL11A, BCL9,
BCO2, BEX1, BEX2, BEX4, BHLHE40, BHLHE41, BICC1, BIN3, BIRC6, BLOC1S6, BMERB1, BRWD3, BTK, BUB1B-PAK6, BUD23, BZW2, C1GALT1C1, C1QA, CA1, CAB39L, CACNB3, CACNG5, CALCOCO1, CALCRL, CALY,
CAND1, CASTOR1, CAV1, CBX1, CBX3, CBX8, CBY1, CCDC167, CCDC66, CCDC71L, CCNYL1, CCNYL2, CCNYL3, CCS, CCT7, CCT8, CD164, CD302, CDADC1, CDC20, CDC37L1, CDC42BPA, CDC42EP3, CDC45, CDCA7,
CDH20, CDH22, CDH23, CDIPT, CDKN2AIP, CDYL2, CELF2, CENPH, CENPV, CEP112, CEP89, CEP97, CERS4, CERT1, CFAP184, CFAP45, CFAP97D1, CFL1, CFL2, CGAS, CHAF1A, CHAF1B, CHIC2, CHN2, CHRM2,
CHRM3, CHRNB2, CHST1, CHST11, CIB1, CILK1, CIRSR, CLEC4A, CLEC4C, CLEC4E, CLEC7A, CLIP1, CLIP3, CLN5, CLNK, CLTA, CMPK1, CMTM6, CMTM7, CNNM2, CNP, COA8, COASY, COMMD10, COMMD5,
COMMD9, COMP, COQ8A, CPT1A, CPXM2, CRADD, CRAT, CRLF1, CSE1L, CSNK1A1, CTDSPL2, CTNNBIP1, CTNNBL1, CUL3, CX3CR1, CXCL14, CXXC1, CYB561D2, CYB5R1, CYP2D6, CYP2D7, CYP39A1, CYP4F11, CYP4F12, CYP4F2,
CYP4F3, DAZAP2, DBN1, DBT, DCAF17, DCPH1, DCPS, DCTN3, DCTN5, DCUN1D5, DCX, DDB1, DEAF1, DESI1, DET1, DGAT2, DGKE, DHRS4, DHRS4L1, DHRS4L2, DIAPH3, DIRAS1, DLAT, DNAAF1, DNAJB7,
DNAJC6, DNAL1, DNASE1L1, DOCK1, DOLPP1, DPF1, DRAM1, DRC8, DRG2, DSCAM, DSTN, DTWD1, DUSP10, DUSP28, DUT, DYNLRB2, DYRK1B, EBAG9, ECEL1, ECH1, ECI2, EFEMP2, EFHD1, EHBP1L1, EIF2A,
EIF2S1, EIF5A, EIF5AL1, ELF2, ELF4, ELMO1, ELOB, ELOVL2, ELOVL6, ELOVL7, ELP1, ELP4, EMC6, EMC9, EMCN, ENTPD2, EOLA1, EOLA2, EPB41L3, EPM2A, EPN3, EPS15, EPS8L2, ERBIN, ERC1,
ERC2, ERGIC2, ERN1, ERP29, ESRRA, EXO5, EZH1, FADS3, FAH, FAM114A2, FAR1, FBP1, FBP2, FBXL6, FBXO25, FBXO44, FBXW4, FBXW5, FEM1A, FEZ1, FGF1, FGFR1OP2, FH, FHIT, FHL3,
FILIP1, FILIP1L, FIP1L1, FIZ1, FKBP11, FKBP7, FLOT2, FLVCR2, FLYWCH2, FNBP1, FOXO1, FOXO3, FOXO4, FOXP4, FRAT1, FRAT2, FRYL, FSIP1, FTO, FUBP1, FXN, GABBR1, GABRA2, GABRG1, GAK,
GAL3ST1, GALNT12, GAPDH, GARRE1, GATD1, GBGT1, GFAP, GGT5, GIT2, GK2, GLCE, GLG1, GLMN, GLOD4, GLRX, GLTP, GMCL1, GMCL2, GMEB1, GMEB2, GNAS, GNG12, GNG13, GNPDA1, GOLT1A,
GPN3, GPR75-ASB3, GRB14, GRIA3, GRIA4, GRTP1, GSTA1, GSTA2, GSTA3, GSTA5, GSTM1, GSTM2, GSTM5, GSTZ1, GTF2IRD2, GTF2IRD2B, GTF3C6, GYG1, H1-2, H1-5, H3C13, H3C14, H3C15, H3C2, HAUS2,
HAUS5, HAUS8, HBE1, HEBP2, HELB, HERC6, HEXA, HHIP, HIC2, HIPK3, HMGN3, HMGN5, HNRNPK, HNRNPLL, HPRT1, HS6ST2, HSD3B7, HSPA12A, HSPE1, ICOSLG, IFRD2, IFT70A, IFT70B, IK, IL1RAPL2,
ILK, IMPDH1, ING5, INIP, INPP4A, INPP5E, IRGM, IRGQ, ISLR, ITFG1, ITGAV, ITGB3BP, ITSN1, KARS1, KCNIP3, KCNN1, KDELR1, KDELR2, KHDRBS2, KIAA0319, KIF14, KIF9, KLF13, KLHDC7A, KLHL20,
KLK1, KLK6, KNOP1, KRCC1, KRT16, KRT5, KRT81, KRT83, KRT86, KYAT1, KYNU, L2HGDH, LAMP2, LAMTOR1, LDB3, LEPROTL1, LGALSL, LHFPL3, LNX2, LONRF3, LOXL3, LRCH4, LRRC57, LSM4, LY6G6E,
LYNX1, LYNX1-SLURP2, LYPD6B, LYSMD3, LZTS2, MACF1, MAD2L1BP, MAF1, MAGEH1, MALSU1, MAOB, MAP1A, MAP2K2, MAP2K7, MAP7D2, MAPK3, MAPK8IP3, MAPKAPK5, MARCHF7, MARCHF8, MAU2, MBNL2, MCEMP1, MCPH1, MCRIP2,
MDH1, MED18, MED20, MED21, MED24, MED29, MED30, MEGF9, MELTF, METAP1D, METAP2, METTL15, METTL15P1, MFAP3, MFSD2A, MGME1, MID2, MINK1, MLF1, MLLT1, MMACHC, MMADHC, MMP16, MOAP1, MON2,
MPC2, MPDU1, MPHOSPH6, MPLKIP, MRM1, MRNIP, MRPL34, MRPL35, MRPS27, MS4A6A, MS4A6E, MS4A7, MSANTD3, MSH6, MSL3, MSRB1, MT-ATP8, MTARC2, MTCH2, MTERF1, MTHFS, MTIF3, MTRFR, MUSTN1, MX1,
MX2, MYO1D, NAA16, NAALAD2, NAIP, NAPG, NAT1, NAT2, NCAPH, NDC80, NDRG3, NDUFA12, NDUFA7, NDUFAF4, NDUFC1, NECAB3, NECTIN3, NEDD4, NEK3, NEK8, NFKBIA, NFKBIZ, NGB, NGRN, NIPA2,
NIPAL1, NIPSNAP2, NKAIN1, NKX6-2, NME4, NOC2L, NOP58, NPAS3, NR2C2AP, NR4A3, NSA2, NSFL1C, NTS, NUCB2, NUDT16, NUDT22, NUF2, NUFIP1, NUMA1, NUP160, NUSAP1, NXT2, OBSCN, OCIAD2, ODF2,
OGA, OLIG1, OLR1, OMA1, ORC1, ORC6, ORMDL1, ORMDL2, OSBPL3, OTOF, OTUD1, OTUD7B, OXR1, OXSR1, PABPC4, PACRG, PACRGL, PADI4, PAK1, PAK2, PAK6, PAQR8, PARD6A, PARD6G, PATZ1,
PCBP3, PCDHB2, PCDHB5, PCGF6, PCLAF, PCM1, PCNA, PDCD11, PDCD6IP, PDCD7, PDF, PDHX, PDK1, PDXDC1, PDXDC2P, PDZD4, PDZD8, PEF1, PEX11A, PFDN6, PFN1, PGK1, PGP, PHF1, PI4K2A,
PIGB, PIGN, PIK3CA, PIK3R5, PINX1, PLBD2, PLCG2, PLCL1, PLEKHA1, PLEKHA3, PLEKHA7, PLEKHB2, PLEKHG2, PLEKHJ1, PLP1, PLPP2, PLS3, PMEPA1, PNP, POC5, POLD3, POLD4, POLE3, POLG2, POLK,
POLM, POLR1D, POLR3H, POLR3K, POMGNT1, PON1, PON2, POU3F3, PPBP, PPFIA1, PPID, PRADC1, PRDX1, PRDX3, PRKN, PRMT1, PRPF6, PRR15, PRR5, PRRC2C, PRSS23, PRXL2C, PSMC5, PSME1, PSME3,
PSMG1, PTBP3, PTDSS2, PTPMT1, PTPRN2, PTS, PTTG1, PTTG2, PTTG3P, PUM1, PURB, PUS3, PYGL, RAB18, RAB26, RAB30, RAB33A, RAB36, RAB5B, RAB5IF, RAB8A, RAB9A, RABEP1, RAD1, RAD18,
RAD51C, RAD9A, RALGAPB, RAMP1, RANBP3, RANGAP1, RAP2B, RARRES2, RBMS1, RBMX, RBMXL2, RCL1, RECK, RFXANK, RGCC, RGS1, RGS3, RHOBTB1, RHOH, RHOJ, RIC8A, RIMS1, RITA1, RLIM, RMDN1,
RMI1, RNASE4, RNF111, RNF114, RNF115, RNFT1, ROPN1L, RPA1, RPL13A, RPL23, RPL31, RPL6, RPN2, RPS10, RPS16, RRP15, RSL24D1, RTCA, RTL8A, RTL8B, RTL8C, RTN4RL1, RTP4, RTRAF, RWDD2A,
RWDD2B, RWDD4, S100A14, S1PR3, SACK1D, SACS, SAMD8, SCD, SCRN3, SCYL2, SDE2, SDHB, SEC23A, SEC31A, SEC61G, SENP8, SEPHS1, SERINC3, SERPINB1, SERPINB3, SERPINB4, SERPINE2, SETBP1, SETD6, SGK1,
SGMS2, SGPL1, SH2B1, SH3BP1, SH3BP5, SH3GL3, SH3RF1, SHISA4, SHISA5, SIGLEC14, SIGLEC5, SLC19A2, SLC22A4, SLC22A5, SLC25A14, SLC25A3, SLC25A4, SLC2A5, SLC30A3, SLC35A2, SLC35B3, SLC40A1, SLC61A1, SLC6A3, SLC7A7,
SLCO1A2, SLFN12, SLFN12L, SLURP2, SMAD9, SMAGP, SMARCA4, SMARCB1, SMC3, SMG9, SMIM20, SMPD2, SMPX, SMS, SNAPC2, SNAPC3, SNCAIP, SNPH, SNRNP48, SNRPD3, SNX12, SNX24, SNX6, SOCS4, SOCS7,
SON, SPAG6, SPAST, SPATC1L, SPEF1, SPPL3, SQOR, SRD5A3, SREBF1, SRF, SRFBP1, SRP19, SRRT, SRSF10, SSNA1, ST13, ST13P4, ST13P5, ST3GAL5, ST6GALNAC3, ST6GALNAC4, ST7, ST7L, STAG1, STAM,
STARD3NL, STK24, STK32B, STK4, STX8, STXBP3, SUCLG2, SUFU, SUPT6H, SUV39H2, SV2A, SYN2, SYNGR3, SYNJ2, SYT10, SYT11, SYT9, TACC3, TAF4B, TAF7, TALDO1, TARDBP, TAS2R4, TBC1D15, TBC1D25,
TBC1D31, TBC1D8, TBC1D9, TCEAL1, TCF12, TDP2, TEKT1, TESK2, TFRC, TGFBR2, THAP11, THEM4, THUMPD2, TIA1, TIMELESS, TIMM44, TIMM50, TIMM8B, TLCD1, TLR2, TLR6, TMED10, TMEM120A, TMEM128, TMEM130,
TMEM135, TMEM150A, TMEM176A, TMEM179B, TMEM208, TMEM214, TMEM254, TMEM47, TMEM50A, TMEM98, TMF1, TNFSF9, TNNI1, TNRC6C, TOB2, TOM1L2, TOR1AIP2, TPGS2, TPRA1, TRIL, TRIM11, TRIM23, TRIM39, TRMT44, TRNT1,
TRO, TRPC5, TSC1, TSC22D3, TSG101, TSLIG1, TSPAN31, TTC32, TTC38, TTPA, TULP1, TULP3, TVP23B, TVP23C, TVP23C-CDRT4, TWSG1, TXNDC17, TXNRD1, UBA6, UBE2E2, UBE2J1, UBE2L6, UBE2R2, UBE2T, UCHL5,
UEVLD, UFC1, UQCC1, USP11, USP16, USP18, USP21, USP41P, USP46, USP47, UTP23, UTP3, VAMP5, VAT1, VDAC2, VPS13A, VPS13C, VSNL1, VSTM2B, VTA1, VWA5A, WDR53, WDR75, WRAP73, WRN,
WSB1, WWTR1, XPNPEP1, YAE1, YARS1, YIPF2, YIPF3, YKT6, YLPM1, YPEL1, ZBTB32, ZBTB43, ZC3H7B, ZCCHC12, ZCCHC17, ZCCHC18, ZDHHC6, ZDHHC7, ZFAND2A, ZFAND6, ZMYND10, ZNF185, ZNF280D, ZNF319, ZNF346,
ZNF414, ZNF580, ZNF593, ZNF654, ZNF655, ZNHIT3, ZSWIM9
